ELOF1
Homo sapiens, Harmonizome dataset LINCS L1000 CMAP CRISPR Knockout Consensus Signatures

elongation factor 1 homolog (S. cerevisiae).  (NCBI Entrez Gene Database, 84337)

Link: https://ncbi.nlm.nih.gov/gene/84337
Set type: gene perturbation
Association: gene-gene associations by differential expression of gene A following perturbation of gene B
Measurement: gene expression by L1000 assay

Increased expression (250):
SSBP2, CHAC1, FBXO11, PAN2, JPT2, ACP3, RPL10, ALOX5, LUC7L3, SLC5A6, IRS2, NVL, RNF167, COL4A5, FLRT3, TFPI2, TMX4, HNRNPH3, PGD, SLC25A6, ADGRG2, CYP1B1, SRSF1, KDM5D, PTGES3,
IARS1, EIF1AY, ZFAND5, PRKCA, PBX3, MAGED1, GPC4, ATP5MC2, HNRNPA1, BCLAF1, CNPY3, FAM13A, CSAD, DCLK1, AGR2, PNN, LGR5, KCNK3, CENPE, KLK2, SELE, ASNS, ATF4, RPS4Y1, UNC13B,
SRSF7, GET1, MS4A3, KIF20A, SRSF5, CDH6, XPO1, PRPF4, TJP2, NEFH, NOP56, PNISR, RERE, MYO5C, CS, KCNN2, PRUNE2, GNAS, DDX42, UBR4, GABRE, RFX5, ZBTB18, RET, COL4A6,
NTS, ELOVL4, SFTPB, BCHE, GANAB, DIP2C, PLCB4, MNS1, TNFAIP2, APEX1, RPS26, YBX3, MTARC1, ZNF337, SVIL, HAL, CSE1L, DHFR, DNTT, KCNS3, EIF4B, SPEN, EPHX3, PELI2, SRSF4,
ERBB3, SFTPC, TMEM185B, PKD1P1, CDK5RAP3, DKC1, KLK3, TKTL1, RBPMS, USP9Y, SFTPA2, NONO, PITRM1, PEG10, CSF3R, RPS5, CAV2, COCH, DDOST, BAZ2B, PRPF8, IDI1, GATA6, AKR1B1, HMGB1,
CACNA2D3, ATP5F1B, SRPRA, ARGLU1, ISL1, CLEC11A, SLC24A3, VLDLR, NKTR, NCAPD2, SLCO3A1, DEGS1, FAM111A, SLCO1B3, NUMA1, NUCLEOLIN, LOXL1, SMC2, CLGN, SUPT16H, SRSF11, PCP4, MYH10, COL9A2, SDR39U1,
XRCC5, HMGN5, IMPDH2, ITGA4, TMEM100, ELP1, SRSF6, CCNA2, MORF4L2, TRMT5, TCIM, CAPRIN1, BANK1, ENO2, HSP90AA1, ANP32A, KIF23, EEF1D, LTA4H, PPP3CA, SUN1, ARMCX6, CD1E, ADGRG6, SNHG14,
RALB, TARBP1, HNRNPA2B1, RNF41, TOMM20, ASS1, PCGF2, ADGRL2, AGTPBP1, DAPK1, HSPA8, SNRNP200, LONP2, RBM26, CALCA, NPIPA1, USPL1, RSRP1, XPO7, CROCCP2, FBXO5, CTBP2, FAM120A, SMAD6, MKI67,
ST3GAL6, NPY, ARHGAP6, ACACA, HMGN1, CPS1, BRD8, CENPF, H2AZ2, NR0B1, SCGB1A1, NID1, NINL, LARS1, CETN2, EEF1B2, MCM10, TTC31, MMP7, NME4, HNRNPD, NXPE3, THAP10, CYP24A1, DZIP1,
HNRNPDL, PBX1, SOX11, PRP4K, ZNF22, EIF5B, TTC3, LGALS13, SFTPD, HNRNPR, F9, NR4A2, PDZRN4, AOPEP, MSLN, ZNF334, GALNT7, RBM23, TAF9B, AKR1D1, PPM1B, ZDHHC11, CREB5, CXCL5, HMGN2

Decreased expression (250):
FABP4, CXCL14, STXBP2, S100A9, RNASE1, S100A8, CLTB, HOPX, SGK1, AREG, P2RX5, TMT1A, HMGCS2, AZGP1, CLEC2B, FGFR3, MT1X, SPARCL1, C1QA, CA2, IL17RB, SELENOP, H1-2, HTRA1, MBL2,
TNNT1, DAB2, KRAS, SLC38A1, MT1E, C3, MUC2, PEG3, BSG, NT5E, HSD11B2, SLC26A2, SAT1, ITGA6, EMP1, TIMP3, PMP22, MDFIC, RHOBTB3, KRT5, PI3, GPR137B, MAP7, EIF5A, ZG16,
DSP, SERPINF1, ATP6V1D, ELK3, MFAP5, HSD17B2, CTSD, ZNF91, SERPINB5, FABP5, IFI27, SDC2, DENND1B, ISG20, ACTN4, AMDHD2, IFI35, MGLL, MMP9, IFITM3, EVI2A, NDRG2, LHFPL2, STAT3, TSPAN5,
CLDN8, TUBB2A, PHLDA1, F3, RSAD2, EMP3, CPQ, SFRP1, CD36, MVP, PHACTR2, LYN, LGALS3, C1QB, SAMSN1, PARP12, CLCA1, MDK, PDGFRA, KRT23, IGFBP4, CLCA4, LCN2, CTSB, RAP2A,
CD74, ANPEP, CEL, AK4, ADAMDEC1, KRT20, PLPP3, SKAP2, ISG15, SPINK4, CAPZA2, TRAPPC6A, RASGRP1, SATB2, ABHD3, PCSK1N, GLTP, TCF4, TMEM158, SLC26A3, A2M, TSPAN4, TGFB1, CTSZ, TMEM176B,
CAPG, GUCA2A, BLNK, SUPV3L1, MT1H, TWF2, CD53, CD14, EPHX1, CEACAM7, GPNMB, IFITM1, SERPINI1, TFPI, RGS10, MAF, LGMN, FAM107A, EEF1A2, HIGD1A, CD84, P2RX4, CD163, CYBA, SNAI2,
CA4, CA12, IFITM2, FTH1, GLUL, AOC1, GZMB, TM4SF1, PTPRN2, GNAI1, PTK2B, ARHGEF3, DDX60, MS4A12, THBS4, MT1HL1, OASL, SRPX, HPGD, PDGFD, LGALS4, TOR4A, HLA-C, TSPAN1, IGFBP6,
GATM, CTSS, LXN, GUK1, PRKAR2B, SDC4, UBE2L6, FCGBP, FPR3, MARCKSL1, RRAGC, LCP1, STK17A, PDGFRL, ABLIM1, CHST2, HLA-B, ADIRF, FOLR2, PXDC1, IDH2, IL32, IFIT1, HPGDS, COPE,
GCG, LSM1, SLC16A6, SPINK1, SCGB2A1, FPR1, POLR2I, TNIP1, AQP1, PODXL, SLCO4A1, BRD4, PLA2G2A, MGAT4B, COL17A1, PAPSS2, SLA, ETHE1, PCK1, ARPC4, MT1F, IRF6, MPC2, PLTP, MARCHF2,
RC3H2, NUAK1, RHOC, DCN, POLR2D, RAB29, MT1G, WSB2, H2AC6, SPRR1A, SECTM1, MBD2, MRPL13, SCGB1D2, LPXN, SPHK1, ARF5, MS4A4A, IER5, NOTCH1, PDE2A, IFIT3, C3AR1, VIM, RNF19B
